# BRD-K13046565_(S)-tert-butyl 3-(4-benzoylphenyl)-1-oxo-1-(prop-2-ynylamino)propan-2-ylcarbamate CAL-NIDDK-037_A549_6.0_h_10.0_um

Organism: Homo sapiens
Source: Harmonizome dataset LINCS L1000 CMAP Signatures of Differentially Expressed Genes for Small Molecules
Set type: small molecule perturbation
Association: gene-small molecule associations by differential expression of gene following small molecule perturbation
Measurement: gene expression by L1000 assay

Increased expression (49):
TACSTD2, CCNG2, DNAJC3, PDIA3, DNAJB9, CRELD2, MANF, SLC39A14, RGCC, HSPA5, DUSP6, CTTN, HMGCS1, MAGT1, CDK2AP2, SPCS3, SLC38A2, PSMF1, BBOX1, TIMP3, CANX, HSPA13, CBLB, ATF4, SLC7A1,
MSLN, EIF2AK3, MFAP5, NPTX2, PDIA4, SDF2L1, 1060P11.3, ATM, RGS1, SCYL3, DDIT4, LOX, PDZD2, TOB1, HYOU1, ANXA10, CBS, HSP90B1, NUCB2, FOLR1, PDIA6, HERPUD1, XBP1, PCK2

Decreased expression (26):
- BCL11B (BCL11 transcription factor B)
- UGT2B17 (UDP glucuronosyltransferase family 2 member B17)
- MMP12 (matrix metallopeptidase 12)
- TSPYL5 (TSPY like 5)
- C2CD2 (C2 calcium dependent domain containing 2)
- GATA2 (GATA binding protein 2)
- LY75 (lymphocyte antigen 75)
- BCL2A1 (BCL2 related protein A1)
- NID2 (nidogen 2)
- CXCL8 (C-X-C motif chemokine ligand 8)
- SELENOP (selenoprotein P)
- DLC1 (DLC1 Rho GTPase activating protein)
- MMP3 (matrix metallopeptidase 3)
- MYLK (myosin light chain kinase)
- MNDA (myeloid cell nuclear differentiation antigen)
- TSPAN8 (tetraspanin 8)
- PPBP (pro-platelet basic protein)
- HOXC6 (homeobox C6)
- MAN1C1 (mannosidase alpha class 1C member 1)
- NELL2 (neural EGFL like 2)
- PRR7 (proline rich 7, synaptic)
- AKAP7 (A-kinase anchoring protein 7)
- NDN (necdin, MAGE family member)
- MTERF3 (mitochondrial transcription termination factor 3)
- CSGALNACT1 (chondroitin sulfate N-acetylgalactosaminyltransferase 1)
- HSPA8 (heat shock protein family A (Hsp70) member 8)
